Modules of co-essential genes from genome-wide CRISPR screens of cancer cell lines (Wainberg and others, 2021)
Organism: Homo sapiens

Module 920 (enriched for positive regulation of receptor-mediated endocytosis): DENND1A, FAM160B1, PRDM5, RAB21, TBC1D28, ZP2
Module 921 (enriched for neural crest cell development): FAM174A, FAM214B, PPAPDC2, TAPT1, ZNF100
Module 922 (enriched for transcription initiation from RNA polymerase I promoter): ARRDC4, CD3EAP, DNAL4, FAM174B, ITPKA, NAA40, PCMTD1, POLR1E, PWP1, TAF1D, TCOF1, TMEM82, TOP1, ZNRD1
Module 923: CLRN2, EBF3, FAM196A, IKZF5, INPP5F, MGMT, TMEM225
Module 924: AKR1B1, CDH11, FAM19A5, FEZF1, NPTN, PGAP3, STEAP2, THAP2
Module 925 (enriched for protein kinase A binding): ABCA1, AKAP2, ALDH1A1, AMBP, C9orf43, DFNB31, FAM206A, HSDL2, KIAA0368, KIF12, KLF4, MAMDC2, MSANTD3, NIPSNAP3B, OR1J4, OR1L8, OR1N2, PALM2, PAPPA, PBX3, PIP5KL1, PTBP3, PTGR1, RABEPK, SNX30, SVEP1, TAL2, TMEM38B, TNFSF8, TXNDC8, WDR38, ZBTB6
Module 926 (enriched for methylated histone binding): ATF7IP, BAP1, FAM208A, FAM208B, KDM4A, MORC2, MPHOSPH8, PHF12, PPHLN1, SETDB1, TRPV4
Module 927 (enriched for neuronal cell body membrane): FAM20A, GSTM2, KCNA2, KCNA3, KCNE3, RCAN3, SEMA5A
Module 928 (enriched for receptor ligand activity): ADPRHL1, ALG5, ATP11AUN, BIVM, CLYBL, COMMD6, DCUN1D2, DOCK9, EDNRB, ERCC5, F7, FAM216B, FBXL3, FGF14, GAS6, GPR183, IL17D, IRG1, ITGBL1, KCTD12, MTUS2, OXGR1, PCCA, PCDH9, PRR20A, RAB20, RAP2A, SLC15A1, SLITRK5, TBC1D4, TMCO3, TPP2, UBAC2, UCHL3, ZIC2, ZIC5
Module 929 (enriched for negative regulation of neuron apoptotic process): DLX1, ERH, FAM26E, LAG3, LOXL1, PTPLAD1, SIX4
Module 930 (enriched for complement activation): AGTRAP, ALDH4A1, C1QB, CAMK2N1, CATSPER4, ECE1, ESPN, EXTL1, FAM131C, FAM43B, FAM76A, FCN3, FUCA1, GPR3, HTR6, IL22RA1, KLHDC7A, LDLRAD2, LUZP1, MTFR1L, MUL1, MYOM3, NBL1, NCMAP, NIPAL3, NR0B2, PADI1, PADI3, PLA2G5, PNRC2, PRAMEF7, RPS6KA1, RSG1, SFN, TAS1R2, TCEA3, TMCO4, TNFRSF1B, UBXN10, WDTC1, WNT4, ZNF436
Module 931 (enriched for transmembrane transporter activity): FAM50B, MAP7, MC1R, SLC35A1, SLC35G5, TRMT10A
Module 932 (enriched for regulation of protein kinase activity): CPPED1, FAM71F1, FGR, SCEL, SLC16A1, TMEM218
Module 933: C5orf47, CCDC166, ERP27, FAM78B, IGFBP5, NSUN6, SUSD4
Module 934: ACACB, ALDH1L2, ANO4, CCDC38, CHST11, DAO, FAM109A, FAM71C, FAM81A, GPR52, NOS1, NT5DC3, RFX4, SELPLG, SSBP2, SSH1, TMEM119, UBE3B, WSCD2
Module 935: ATXN10, FAM83F, NOL12, POLR2F, RPL3, RPS19BP1, RRP7A, SLC5A4, THOC5, TOMM22, TUBGCP6, XRCC6, ZMAT5
Module 936 (enriched for protein N-linked glycosylation): BUB3, C1orf109, CDK7, DAD1, DHX33, DPAGT1, FARSB, LSM7, METTL16, MYBBP1A, OSGEP, PELP1, POP5, PRMT5, PRPF38B, RPP21, SPATA5L1, WDR18, WDR77
Module 937 (enriched for proteasome core complex): ABCG1, CHEK1, CNIH4, EIF2S1, EIF4A3, ETF1, FAM25G, HNRNPK, HSPA5, HSPE1, KIF11, NEDD1, NHP2L1, OR2A25, POLR2A, POLR2J, PSMA1, PSMA3, PSMA5, PSMA6, PSMB3, PSMB4, PSMD14, PSMD7, RAN, RPL11, RPL12, RPL17, RPL23, RPL37, RPL4, RPLP0, RPLP2, RPS13, RRM1, SARS, SFPQ, SMU1, SNRNP200, SNRPB, SNRPF, ST20
Module 938: FARP1, FBXL3, GAPVD1, KCNT1, KNDC1, SELK, TXNL4A
Module 939: ANKS1B, FAM110D, FAT1, ITGBL1, NEB, SLC4A10, TENM3, WWC2
Module 940: COA5, FAXC, IQCA1, KLRC3, MLNR, RGCC, SLCO1B7
Module 941 (enriched for negative regulation of cell differentiation): ACOT11, AGMAT, ALDH4A1, BSND, C1QB, CATSPER4, CD52, CLCNKB, DNAJC16, ECE1, ESPN, EXTL1, FAM131C, FAM76A, FBLIM1, FUCA1, HTR6, IL22RA1, LDLRAD2, MTFR1L, MUL1, MYOM3, NBL1, NCMAP, NECAP2, NIPAL3, NR0B2, PADI1, PADI3, PRAMEF7, PRAMEF8, RPS6KA1, RSG1, TAS1R2, TCEA3, TMEM82, TNFRSF1B, UBXN10, WDTC1, WNT4, ZNF436
Module 942: AGAP9, ALOX5, DNAJA4, FAM21C, FBLN2, PRAMEF20, SPRR2E
Module 943 (enriched for GPI anchor biosynthetic process): ATP13A1, DPM1, DPM3, EFNA5, GANAB, GPAA1, IPO8, LRIG3, MOGS, NEO1, PGAP1, PGAP2, PIGC, PIGH, PIGK, PIGL, PIGM, PIGN, PIGO, PIGP, PIGQ, PIGS, PIGT, PIGU, PIGV, PIGW, PIGY, PRKCSH, RGMB, SLC35B2, SMAD4, TGFBR2
Module 944: COL8A1, FBXL4, GOLGA8K, NSUN3, PPTC7, TNFAIP8L2, ZNF597
Module 945 (enriched for phosphoprotein binding): C21orf59, HEATR2, PDRG1, PFDN2, PFDN6, PIH1D1, POLR2I, POLR2M, PSMD8, RPAP3, RUVBL2, TBCB, URI1, WDR92
Module 946 (enriched for negative regulation of interferon-gamma production): CCER1, CD96, FBXO11, LILRA2, UBE4B
Module 947: EMP3, FBXO15, NSUN3, PCSK2, SPON2, TAF6, TIFA
Module 948 (enriched for odorant binding): ABHD10, ADCY5, ALDH1L1, ARHGAP31, ARL13B, BOC, C3orf27, CCDC37, CCDC80, CD200R1, CD96, CDV3, CLDND1, COL8A1, CSTA, DNAJB8, DZIP3, EFCAB12, FBXO40, FSTL1, GCSAM, GPR128, GPR15, GRAMD1C, HMCES, IFT57, IMPG2, IQCB1, KIAA1257, KY, LNP1, LSAMP, MAATS1, MINA, NXPE3, OR5AC2, OR5H2, OR5K1, OR5K3, PCNP, PLCXD2, PROS1, RETNLB, RHO, RNF13, SENP7, SIDT1, SLC35A5, SLC41A3, SLC9C1, ST3GAL6, STX19, STXBP5L, TAGLN3, TBC1D23, TMPRSS7, TPRA1, TXNRD3NB, UPK1B, WDR5B, ZPLD1
Module 949: ALDH1A1, C19orf47, FADS3, FBXO45, IGFL3, PNPLA7, RTP4, ZFAND5
Module 950 (enriched for telomerase RNA binding): CCT3, EPRS, ILF2, INTS3, INTS7, NBPF11, NSL1, PMF1, POLR3C, PRCC, PRPF3, PSMB4, RBM8A, SF3B4, SMG5, SMG7, SNRPE, VPS72
Module 951: AAED1, C9orf43, CLEC11A, DFNB31, FBP2, FBXW2, FOXE1, FSD1L, GNA14, HSDL2, KIAA0368, KIF27, MSANTD3, OR1L1, OR1N1, PTBP3, RNF183, SUSD1, WDR38
Module 952: ACSL1, ANXA10, FGF1, LY9, MYO5B, SGIP1, SLC36A2
Module 953 (enriched for Golgi to plasma membrane transport): ALS2CR11, COMMD1, DUSP23, FGF2, RAB5A, SEC24D
Module 954 (enriched for steroid binding): AKR1C4, EHD3, FGFRL1, NIPA1, SERPINB13
Module 955 (enriched for regulation of membrane potential): CALML4, CHRFAM7A, KLHL31, PXK, RPUSD1, RXFP1, TPCN1, ZNF282
Module 956 (enriched for desmosome): DEPDC1B, FHIT, KCTD21, KLHL24, RPRD1A, SH2D2A
Module 957: ELMO3, FHL5, FOXP4, MYL10, REPIN1
Module 958 (enriched for neurotrophin TRK receptor signaling pathway): GRB2, ICMT, KRAS, MAPK1, NRAS, RAF1, RAP1GDS1, RCE1, SHOC2
Module 959 (enriched for proximal/distal pattern formation): ANKAR, ATP5G3, CCDC150, DLX2, FAM178B, FIGN, FRZB, HOXD10, PDE11A, PDE1A, PDK1, RAPGEF4, SCN3A, SCRN3
